BRD-K63068307_ZSTK-474_HT29_24_h_10_um
Homo sapiens, Harmonizome dataset LINCS L1000 CMAP Signatures of Differentially Expressed Genes for Small Molecules

Set type: small molecule perturbation
Association: gene-small molecule associations by differential expression of gene following small molecule perturbation
Measurement: gene expression by L1000 assay

Increased expression (144):
NBR1, PSMB8, CLIC5, FAM149A, GABRP, TNFSF10, CDC50B, MSMB, TXNIP, PLPPR4, RPL39L, LGALS8, TMC5, DST, QARS, MVP, QPCT, PTEN, PAN2, CYP1B1, TCN1, BNIP3L, PROM1, MAGEA12, SLC35E2B,
MAGEA6, ERBB3, SERPINF1, SLC3A1, DYNLT3, SEL1L3, ANKRD36B, TUBA1A, C1orf115, RAP1GAP, PLCB1, AOX1, GNB5, H2AC25, TRIB2, SULT1A1, MAGEA3, STXBP1, SGK1, HNMT, VAT1, IARS2, WDTC1, AHNAK, RRAGC,
CCN3, MTSS1, GLS, AKR1C3, PDK4, BHLHE41, CCNG1, EDN1, HOXC6, FADS1, PINK1, 1060P11.3, LDLR, PLPP1, AHR, EIF4B, MAMLD1, ABCC3, MDK, CREB3L1, GATA2, DNAJC6, DAB2, TRIM2, CD55,
MACF1, EIF4A2, CTSH, SQSTM1, PRUNE2, SLC4A4, APOD, SLC1A1, ATP10A, SLC2A10, CHPT1, CFB, SNHG32, ARMCX1, ANXA4, RPS4Y1, ADIRF, ATP9A, HERPUD1, IRS2, TPP1, LEPROT, LRP10, NT5E, LGALS3,
R3HDM2, DHRS3, CST1, DPP4, IGBP1, LETMD1, CRISP3, ALDOC, PDGFC, TSPAN1, OPTN, FAXDC2, COL11A1, TSPYL5, MLPH, SLC25A6, CLDN10, MAGED1, GULP1, PYCARD, RSRP1, REG1A, SYNE2, PDZK1IP1, ORAI3,
NUPR1, CST3, LXN, SLC12A2, AGTR1, LINC00342, SERPINB6, MTMR11, CDKN1C, POLD4, MBNL2, SFXN3, SLC44A4, FOXO4, STAT6, VPS13C, CCN2, BACE2, RARRES1

Decreased expression (118):
- DTL (denticleless E3 ubiquitin protein ligase adapter)
- SPINK5 (serine peptidase inhibitor Kazal type 5)
- MCM4 (minichromosome maintenance complex component 4)
- FGFBP1 (fibroblast growth factor binding protein 1)
- BARD1 (BRCA1 associated RING domain 1)
- MMP9 (matrix metallopeptidase 9)
- CD24 (CD24 molecule)
- GBP1 (guanylate binding protein 1)
- FKBP5 (FKBP prolyl isomerase 5)
- FOXM1 (forkhead box M1)
- SRM (spermidine synthase)
- CPE (carboxypeptidase E)
- FEN1 (flap structure-specific endonuclease 1)
- EREG (epiregulin)
- VRK1 (VRK serine/threonine kinase 1)
- LBR (lamin B receptor)
- TRIP13 (thyroid hormone receptor interactor 13)
- GPRC5A (G protein-coupled receptor class C group 5 member A)
- MCM5 (minichromosome maintenance complex component 5)
- RFC3 (replication factor C subunit 3)
- MAD2L1 (mitotic arrest deficient 2 like 1)
- H2AX (H2A.X variant histone)
- SPAG5 (sperm associated antigen 5)
- NCAPG (non-SMC condensin I complex subunit G)
- SKP2 (S-phase kinase associated protein 2)
- KIF20A (kinesin family member 20A)
- FGFR3 (fibroblast growth factor receptor 3)
- SMAD1 (SMAD family member 1)
- MYBL2 (MYB proto-oncogene like 2)
- SLC2A5 (solute carrier family 2 member 5)
- CCNF (cyclin F)
- CEBPG (CCAAT enhancer binding protein gamma)
- CSE1L (chromosome segregation 1 like)
- HMGB2 (high mobility group box 2)
- TDO2 (tryptophan 2,3-dioxygenase)
- PPAT (phosphoribosyl pyrophosphate amidotransferase)
- CDC6 (cell division cycle 6)
- CXCL13 (C-X-C motif chemokine ligand 13)
- KIF18B (kinesin family member 18B)
- PAICS (phosphoribosylaminoimidazole carboxylase and phosphoribosylaminoimidazolesuccinocarboxamide synthase)
- UPP1 (uridine phosphorylase 1)
- UBE2C (ubiquitin conjugating enzyme E2 C)
- RFC2 (replication factor C subunit 2)
- TIGAR (TP53 induced glycolysis regulatory phosphatase)
- AREG (amphiregulin)
- SUV39H1 (SUV39H1 histone lysine methyltransferase)
- SPARCL1 (SPARC like 1)
- CDC42 (cell division cycle 42)
- NME1 (NME/NM23 nucleoside diphosphate kinase 1)
- IL13RA2 (interleukin 13 receptor subunit alpha 2)
- MELK (maternal embryonic leucine zipper kinase)
- EZH2 (enhancer of zeste 2 polycomb repressive complex 2 subunit)
- MCM10 (minichromosome maintenance 10 replication initiation factor)
- CENPU (centromere protein U)
- RFC5 (replication factor C subunit 5)
- IGHM (immunoglobulin heavy constant mu)
- CKS1B (CDC28 protein kinase regulatory subunit 1B)
- LIG1 (DNA ligase 1)
- CDK1 (cyclin dependent kinase 1)
- CSRP2 (cysteine and glycine rich protein 2)
- IGL (immunoglobulin lambda locus)
- MCM3 (minichromosome maintenance complex component 3)
- CA2 (carbonic anhydrase 2)
- HIGD1A (HIG1 hypoxia inducible domain family member 1A)
- UBE2S (ubiquitin conjugating enzyme E2 S)
- APOBEC3B (apolipoprotein B mRNA editing enzyme catalytic subunit 3B)
- IL1RN (interleukin 1 receptor antagonist)
- LMNB2 (lamin B2)
- PARP2 (poly(ADP-ribose) polymerase 2)
- PLK1 (polo like kinase 1)
- GINS1 (GINS complex subunit 1)
- TPX2 (TPX2 microtubule nucleation factor)
- DBF4 (DBF4-CDC7 kinase regulatory subunit)
- AK4 (adenylate kinase 4)
- HLA-DQA1 (major histocompatibility complex, class II, DQ alpha 1)
- BUB1 (BUB1 mitotic checkpoint serine/threonine kinase)
- AURKA (aurora kinase A)
- BIRC5 (baculoviral IAP repeat containing 5)
- RRM1 (ribonucleotide reductase catalytic subunit M1)
- FAH (fumarylacetoacetate hydrolase)
- COL5A1 (collagen type V alpha 1 chain)
- CDC20 (cell division cycle 20)
- BOP1 (BOP1 ribosomal biogenesis factor)
- HAL (histidine ammonia-lyase)
- COL4A6 (collagen type IV alpha 6 chain)
- CHEK2 (checkpoint kinase 2)
- CAV1 (caveolin 1)
- CCNB1 (cyclin B1)
- PCNA (proliferating cell nuclear antigen)
- CCNA2 (cyclin A2)
- GINS2 (GINS complex subunit 2)
- TK1 (thymidine kinase 1)
- GAL (galanin and GMAP prepropeptide)
- MCL1 (MCL1 apoptosis regulator, BCL2 family member)
- RRM2 (ribonucleotide reductase regulatory subunit M2)
- SPC25 (SPC25 component of NDC80 kinetochore complex)
- RDX (radixin)
- IGKC (immunoglobulin kappa constant)
- TMPO (thymopoietin)
- TES (testin LIM domain protein)
- ZWINT (ZW10 interacting kinetochore protein)
- HPRT1 (hypoxanthine phosphoribosyltransferase 1)
- AURKB (aurora kinase B)
- SHCBP1 (SHC binding and spindle associated 1)
- LSM6 (LSM6 homolog, U6 small nuclear RNA and mRNA degradation associated)
- DLGAP5 (DLG associated protein 5)
- MCM6 (minichromosome maintenance complex component 6)
- ANP32E (acidic nuclear phosphoprotein 32 family member E)
- CDC25A (cell division cycle 25A)
- TTK (TTK protein kinase)
- CENPA (centromere protein A)
- FABP5 (fatty acid binding protein 5)
- CKS2 (CDC28 protein kinase regulatory subunit 2)
- HOPX (HOP homeobox)
- PSPH (phosphoserine phosphatase)
- TACC3 (transforming acidic coiled-coil containing protein 3)
- PBK (PDZ binding kinase)
- RFC4 (replication factor C subunit 4)
